# CPC001 VCAP 6H-zk 164015-10.0

Organism: Homo sapiens
Source: Enrichr library LINCS L1000 Chem Pert
Set type: genes differentially expressed after treatment with a drug or compound
Resource: https://clue.io/

Up-regulated or higher (20):
ALOX5AP, DLEC1, EFCAB11, ID4, IGF1R, POLR1HASP, ZNF783, ZNF787, ZNF79, ZNHIT1, ZNHIT2, ZNHIT3, ZNHIT6, ZP2, ZPBP, ZRSR2, ZSCAN12, ZSCAN16, ZYX, ZZEF1

Down-regulated or lower (2):
KYAT3, SCP2
